CPC020 PC3 6H-BRD-K52522949-10.0
Homo sapiens, Enrichr library LINCS L1000 Chem Pert

Set type: genes differentially expressed after treatment with a drug or compound
Resource: https://clue.io/

Up-regulated or higher (228):
CEP72, LAP3, C1QA, BIN3, FOSL2, HERC6, DST, TAF7L, CAPN10, CD163, CAPRIN1, NSG2, PTMA, CAPN9, CALCRL, ASIP, HEG1, CCND2, NPTX1, DHX38, CNOT3, DOCK2, PBX1, CBFA2T2, GRK6,
CNOT8, FBXO24, ATP6V1F, TGFB2, STUM, COCH, KAZN, ARHGAP22, COQ8A, FZD4, MTMR7, ALAD, NRF1, AHCYL2, ADH5, COL1A1, MTERF3, CREG1, GTF2F1, DNASE1L3, OGFRL1, CNKSR1, CHRDL1, ZNF586, ARL4D,
CA4, DTX2, APBB2, HSPH1, PTPRC, CCDC144A, ALG8, IL22RA1, TMEM97, ITIH3, BMP3, AKR1C2, RTN3, FGFR1, SPIDR, AQP4, EMG1, H2AZ2, DSG2, ACADL, H2AX, NR0B1, AKR1C3, ZNF512B, BBIP1,
HADHB, APOA1, CIB2, NAXD, ALDH7A1, CA12, ABCA6, AP1S1, DCLK1, ABR, CNNM3, HES1, DHRS12, ANKRA2, FOXC2, HDAC6, UBE2C, TEDC2, APMAP, AVEN, MAP3K4, ARHGAP28, HMOX2, DDX52, LAMA3,
VWA7, CCDC59, PRPF18, ANGPTL2, ATF5, CLCN7, PLS1, HLA-DRA, PTK2B, GNAI3, GINS3, CCNA1, TAF9B, LEPR, ATP2B3, CACNA1D, CCHCR1, ADD3, CCNA2, CRISP1, RELB, ATXN2L, KCNJ13, KIR3DL1, ABCC6,
RIPOR1, ALOX5AP, CALD1, C11orf71, BNIP3, CD4, LOC220594, PROM1, BAX, IFI44L, CYP2R1, AKAP17A, C1QB, GYG2, ATP5MJ, NRSN2, CDK10, ARL4C, PMEPA1, LRPAP1, NOTCH1, NPHP4, CPNE6, IMP4, HOMER3,
PTPRO, CST8, PRCP, DICER1, FNDC4, NPAS2, COPZ2, NRTN, GFAP, DMTN, C6orf62, NR0B2, GHR, REX1BD, CDS2, AURKB, ELK1, LHFPL6, WASHC3, RRAGA, EPOR, GNB5, ALDH9A1, DBH, APOE,
BMP15, CA5BP1, PROS1, HTR5A, COPS8, IGHM, DNAH3, NPTN, THAP12, IFT74, ISOC1, AOX1, ARHGAP19, H4C4, FBXL12, ABCA5, GADD45A, EPS8L1, ALAS1, POLR3G, CDKN2A, ASL, DNMT3L, NPY, XK,
DR1, AK2, MELK, LONP2, EDEM3, CD8B, PAGR1, CORO1A, MPIG6B, GOLGA1, CUL4B, ZNF451, NRG2, YWHAE, ARID1A, CYP2A6, EDA, AP2B1, AP1S2, BFSP2, KCNQ1, FCGR2C, CHMP4A, CCKBR, NEU2,
ATP6V1G1, GTF2E2, CCND1

Down-regulated or lower (107):
H2AC8, BAHCC1, GNPDA1, BIN1, CLIC3, H3C8, ELAVL1, JMJD6, PCM1, NRAS, HAUS5, RPA3, HRH3, ARHGAP25, CASP3, B3GALT1, CROCC, PNMA2, DDX3X, ZNF232, TUBB6, GYPA, FBN1, HLA-DMA, FRMPD4,
LPGAT1, TRIO, IFNA2, CCNB2, DMAC2L, RFX5, CSPG5, SH3BP5, DDAH2, ZNF839, C10orf88, EPHA2, PUM2, NUDT21, AASDHPPT, POLR1HASP, METRN, ACTR5, ZNRF4, ALX3, EHBP1, ARIH2, BMP6, BAIAP3, MAPKAPK2,
S100A13, ABHD17A, CISD1, EPO, HROB, LYRM1, HS3ST3A1, ZP2, TMCO1, ELF5, EPHA4, SGF29, DNAJC4, GINS1, AMACR, ST8SIA2, GALNT7, ASGR1, EXOSC4, GAPDH, DAXX, APC2, DKK3, LINC01565, BBIP1,
ZNF84, CYP1A1, IL13RA1, GPHN, C1orf56, CCDC81, GRIN1, EED, AHR, PMS2P3, ERAP1, NIPSNAP2, AUH, RPN1, RUVBL1, CCL22, PRR15L, CYLD, TSPAN4, CAMSAP2, ACTR2, ARHGAP32, BMP4, PPM1H, BHLHE40,
DPY19L2P2, NUSAP1, CGGBP1, STAT5B, ACSBG1, GABRR2, NOSIP
